# CPC001 VCAP 24H-dibutyrylcyclic amp-10.0

Organism: Homo sapiens
Source: Enrichr library LINCS L1000 Chem Pert
Set type: genes differentially expressed after treatment with a drug or compound
Resource: https://clue.io/

Up-regulated or higher (14):
- BIN3 (bridging integrator 3)
- GPD2 (glycerol-3-phosphate dehydrogenase 2)
- ASB4 (ankyrin repeat and SOCS box containing 4)
- DNAH17 (dynein axonemal heavy chain 17)
- P2RY13 (purinergic receptor P2Y13)
- SIRT3 (sirtuin 3)
- CRB1 (crumbs cell polarity complex component 1)
- CASP6 (caspase 6)
- MOG (myelin oligodendrocyte glycoprotein)
- HESX1 (HESX homeobox 1)
- C2 (complement C2)
- DLGAP1 (DLG associated protein 1)
- ZC3H7B (zinc finger CCCH-type containing 7B)
- CRYGA (crystallin gamma A)

Down-regulated or lower (13):
- ITFG2 (integrin alpha FG-GAP repeat containing 2)
- NPAS2 (neuronal PAS domain protein 2)
- NENF (neudesin neurotrophic factor)
- TAF6 (TATA-box binding protein associated factor 6)
- HSPG2 (heparan sulfate proteoglycan 2)
- ALOX5AP (arachidonate 5-lipoxygenase activating protein)
- BRD3OS (BRD3 opposite strand)
- NOX1 (NADPH oxidase 1)
- CTTN (cortactin)
- NFKBIE (NFKB inhibitor epsilon)
- ARHGAP35 (Rho GTPase activating protein 35)
- TCFL5 (transcription factor like 5)
- BIRC3 (baculoviral IAP repeat containing 3)
